Gene list: LJP005 HCC515 24H-neratinib-10
Species: Homo sapiens
Database: Enrichr library LINCS L1000 Chem Pert
Set type: genes differentially expressed after treatment with a drug or compound
Resource: https://clue.io/

Up-regulated or higher (110):
- S100P (S100 calcium binding protein P)
- SLC38A1 (solute carrier family 38 member 1)
- CRABP2 (cellular retinoic acid binding protein 2)
- CHAC1 (ChaC glutathione specific gamma-glutamylcyclotransferase 1)
- PYCR1 (pyrroline-5-carboxylate reductase 1)
- GPX3 (glutathione peroxidase 3)
- SCNN1A (sodium channel epithelial 1 subunit alpha)
- ARG2 (arginase 2)
- ATF4 (activating transcription factor 4)
- PSAP (prosaposin)
- TNFSF13 (TNF superfamily member 13)
- PPP1R3C (protein phosphatase 1 regulatory subunit 3C)
- TRIB3 (tribbles pseudokinase 3)
- NQO1 (NAD(P)H quinone dehydrogenase 1)
- CAST (calpastatin)
- SEL1L3 (SEL1L family member 3)
- HMOX1 (heme oxygenase 1)
- NFE2L1 (NFE2 like bZIP transcription factor 1)
- PSAT1 (phosphoserine aminotransferase 1)
- CLU (clusterin)
- VAT1 (vesicle amine transport 1)
- PACSIN2 (protein kinase C and casein kinase substrate in neurons 2)
- SHTN1 (shootin 1)
- DSTN (destrin, actin depolymerizing factor)
- TTC39A (tetratricopeptide repeat domain 39A)
- ARMCX6 (armadillo repeat containing X-linked 6)
- FABP3 (fatty acid binding protein 3)
- MME (membrane metalloendopeptidase)
- NIBAN1 (niban apoptosis regulator 1)
- CBS (cystathionine beta-synthase)
- IGKC (immunoglobulin kappa constant)
- H2AC6 (H2A clustered histone 6)
- KRT14 (keratin 14)
- MAMLD1 (mastermind like domain containing 1)
- UCHL1 (ubiquitin C-terminal hydrolase L1)
- AKR1B10 (aldo-keto reductase family 1 member B10)
- HSPB8 (heat shock protein family B (small) member 8)
- CPE (carboxypeptidase E)
- LAMP2 (lysosome associated membrane protein 2)
- SLPI (secretory leukocyte peptidase inhibitor)
- CRYAB (crystallin alpha B)
- BHMT2 (betaine--homocysteine S-methyltransferase 2)
- MAP1LC3B (microtubule associated protein 1 light chain 3 beta)
- GOT1 (glutamic-oxaloacetic transaminase 1)
- DPP4 (dipeptidyl peptidase 4)
- ZYX (zyxin)
- PDZK1IP1 (PDZK1 interacting protein 1)
- PCK2 (phosphoenolpyruvate carboxykinase 2, mitochondrial)
- CTSL (cathepsin L)
- GLS (glutaminase)
- GRB10 (growth factor receptor bound protein 10)
- NPIPA1 (nuclear pore complex interacting protein family member A1)
- PXDN (peroxidasin)
- LCN2 (lipocalin 2)
- RAB11FIP2 (RAB11 family interacting protein 2)
- DDIT3 (DNA damage inducible transcript 3)
- SPINT1 (serine peptidase inhibitor, Kunitz type 1)
- CSTA (cystatin A)
- FTH1 (ferritin heavy chain 1)
- KLF6 (KLF transcription factor 6)
- GPER1 (G protein-coupled estrogen receptor 1)
- KRT5 (keratin 5)
- AKR1C2 (aldo-keto reductase family 1 member C2)
- IDH1 (isocitrate dehydrogenase (NADP(+)) 1)
- TSC22D3 (TSC22 domain family member 3)
- CITED2 (Cbp/p300 interacting transactivator with ED-rich tail 2)
- PKD1P1 (polycystin 1, transient receptor potential channel interacting pseudogene 1)
- SCD (stearoyl-CoA desaturase)
- SQSTM1 (sequestosome 1)
- ASNS (asparagine synthetase (glutamine-hydrolyzing))
- ALDH2 (aldehyde dehydrogenase 2 family member)
- AKR1C1 (aldo-keto reductase family 1 member C1)
- RHOA (ras homolog family member A)
- CARS1 (cysteinyl-tRNA synthetase 1)
- DEFB1 (defensin beta 1)
- ARHGEF2 (Rho/Rac guanine nucleotide exchange factor 2)
- SLC7A11 (solute carrier family 7 member 11)
- SELENOP (selenoprotein P)
- SPON2 (spondin 2)
- AARS1 (alanyl-tRNA synthetase 1)
- GAB2 (GRB2 associated binding protein 2)
- LAMP1 (lysosome associated membrane protein 1)
- RIPOR2 (RHO family interacting cell polarization regulator 2)
- BLVRB (biliverdin reductase B)
- MT1X (metallothionein 1X)
- CORO1A (coronin 1A)
- CLIC4 (CLIC family member 4)
- IGKV1-5 (immunoglobulin kappa variable 1-5)
- TUBB2A (tubulin beta 2A class IIa)
- GARS1 (glycyl-tRNA synthetase 1)
- MUC1 (mucin 1, cell surface associated)
- PPL (periplakin)
- FOXC1 (forkhead box C1)
- HDAC9 (histone deacetylase 9)
- MFAP5 (microfibril associated protein 5)
- TNS1 (tensin 1)
- FGF9 (fibroblast growth factor 9)
- TCTA (T cell leukemia translocation altered)
- TSC22D1 (TSC22 domain family member 1)
- SARS1 (seryl-tRNA synthetase 1)
- EPHX1 (epoxide hydrolase 1)
- PRUNE2 (prune homolog 2 with BCH domain)
- NUPR1 (nuclear protein 1, transcriptional regulator)
- RHOB (ras homolog family member B)
- VTCN1 (V-set domain containing T cell activation inhibitor 1)
- UGDH (UDP-glucose 6-dehydrogenase)
- CFD (complement factor D)
- PLD3 (phospholipase D family member 3)
- BPIFA1 (BPI fold containing family A member 1)
- EPB41L3 (erythrocyte membrane protein band 4.1 like 3)

Down-regulated or lower (161):
AEBP1, AGR2, ALDH1A3, ANP32E, ASF1B, ASPM, ATAD2, AURKA, BARD1, BIRC5, BRCA1, BUB1, CCL2, CCN2, CCNA2, CCND1, CCNE2, CCNF, CDC25A, CDC45, CDC6, CDCA4, CDK1, CDK2, CDKN2C,
CEACAM1, CENPF, CENPU, CHEK2, CKS2, COL1A2, COL3A1, CXCL11, CXCL14, DHFR, DLGAP5, DNMT1, DSCC1, DTL, DUSP6, ECT2, ENC1, EZH2, FABP1, FANCI, FEN1, FGFR3, FKBP14, FOSL1, GGH,
GINS1, GINS2, GMNN, GNG11, GPRC5A, HAT1, HELLS, HEPH, HMGB2, HOPX, HPGD, HPRT1, IFI16, IFI44, IFI44L, IFITM1, IGF2BP3, IGFBP3, IGFBP5, IGFBP7, IL33, INHBA, KIF11, KIF14, KIF18B,
KIF20A, LAMP5, LIG1, LMNB1, LRRC17, LUM, MAD2L1, MCM10, MCM2, MCM3, MCM4, MCM5, MCM6, MCM7, MELK, MRPL17, MSH2, MSH6, MYC, NCAPG, NCAPG2, NEK2, NEMP1, NETO2, NTRK2,
NUP107, NUP85, NUSAP1, OIP5, OLFM4, PBK, PCLAF, PCNA, PDSS1, PLAT, POLE2, PPARG, PRC1, PSPH, PTCH1, RACGAP1, RAD51AP1, RFC2, RFC3, RFC4, RFC5, RGS2, RNASEH2A, RPS6KA5, RRM1,
RRM2, SFRP1, SFRP4, SKP2, SLCO4A1, SLIRP, SMC2, SMC4, SPARC, SPRY2, SRGN, STMN1, SUV39H1, TESC, TFDP1, TFF3, THBS1, THBS2, TIMELESS, TK1, TLE4, TMEM106C, TMEM97, TOP2A, TPX2,
TRIP13, TSPAN8, TTK, TYMS, UBR7, UNG, USP1, VRK1, WNT5A, YKT6, ZWINT
